Organism: Rattus norvegicus
Source: Enrichr library DrugMatrix
Set type: genes differentially expressed in rat or human cells and tissues after a compound
Resource: https://ntp.niehs.nih.gov/drugmatrix/

Up-regulated or higher (349):
Amy2-ps2, Atp5mc3, Fbxl5, Hck, Rps10, Ldha, Bzw2, Arhgef3, Pgls, Rasa3, Copa, Cnn2, Mfge8, Myh9, Cox7a2l, Tmem134, Skap2, Snrpel1, Ndufb8, Chka, Ptprc, Tubb5, Btf3, Azi2, Cltc,
Usp3, Cxcl12, Cdh1, Ttyh3, Akr1a1, Lbr, Psmb7, Eef1g, Tpp1, Stk38, Rps20, Notch2, Lsp1, Prkar1a, Rhoa, Cstb, Peli1, Tagln2, Arhgdib, Fech, Glul, Son, Prex1, Dnase1l3, Comt,
Lck, Arhgef18, Gabarap, Coro1b, Ltbp4, Wdr1, Rpl13a, Pgam1, Tmem50a, C1qa, Fmnl1, Cfl1, Rcn3, Eln, Eef2, Maf1, Igfbp3, Timm13, Uqcrh, Sec11a, Itgb1, Prr13, Ube2b, Calm3, Prkd2,
Mgp, Ppp3ca, Fsaf1, Sypl1, Cln6, Rsad2, Selenof, Septin1, Apoe, Cyb561a3, Cmpk1, Limd2, C1qb, Rpl10, Pts, Zfand6, Cotl1, Vim, LOC100910973, Copz1, Arpc1b, Csde1, Alox15, Ctbp1, Ppp2r1b,
Pnp, Ypel3, LOC641523, Gstp1, RT1-Da, Canx, Tmem204, Gars1, Rps19, Rpl12, Rpsa, P4hb, Aldh3a2, Dek, ELA2, Tmcc2, Rere, Rps17, Prcp, Akr1b1, Btg2, Fam76a, Stk10, Pnrc1, Cox7b,
Anapc5, Pkn1, Xpo1, Hmgn3, Il2rg, Syvn1, Ly86, Rpl29, Acta2, Vdac2, Tyrobp, Hnrnpk, Rnaset2, Ybx3, Rps8, Rps3a, Trim28, Cd36, Ywhah, Clta, Tpt1, Fbln5, Ptp4a3, Itgb2, Pik3cd,
Cdc42, Lamp1, Gclm, Sike1, Htra1, Rpl10a, Ppp1cb, Thada, Hnrnpa1, Nme2, Tmed2, Cxxc5, Lrg1, Kansl2, Rassf5, Ndfip1, Cbfb, Cpb1, Sub1, Ctss, Dnpep, Psmb3, Ccl6, Nap1l4, Snx33,
Ppp1cc, Nek7, Pla2g1b, Irf7, RT1-DMa, Ldhal1, Rbbp7, Baz1a, Tspan3, Mob1a, Idh3g, Rpl35a, Rack1, Atp5mc2, C1qc, Use1, Calm2, Snw1, Rab29, Hadh, Il16, Psmb10, Hbp1, Smap2, Atp6v0b,
Stard7, Mkrn1, Mrpl9, Selenop, Snx5, Cd74, Zfp638, Phb2, Ubl3, Fcmr, Nop53, RT1-DMb, Myo1g, Rpl39, Zfp36l1, Rab21, Actl6a, Macroh2a1, Clns1a, Ets1, Lsm14a, Dennd4b, Laptm5, Tmem14c, Itm2c,
Sptbn1, Psma6, Snx3, Tln1, Tcp1, Cd63, Arhgap45, Cib1, Txnip, Uhrf2, C1h19orf12, Jak3, Rpl23, C17h6orf62-ps1, Vcam1, Pdia4, Psmb9, Clps, Ppp1r18, Larp4b, Cul3, Eif3g, Selenow, Tuba1b, Anp32e,
Trim5, Gpx3, Snx2, Cd37, Pfdn5, Pgk1, Plcg1, Cdc25b, Cdc50a, Alx1, Prc1, Rps7-ps20, Pttg1ip, Irf5, Eef1b2, Nptn, Ppm1b, Rhog, Rpl32, Serp1, Gdi2, Tsc22d3, Rraga, Alas2, Cr1l,
Emb, Srsf5, Bnip3l, Hspa5, Gpnmb, Cela1, Acp5, Ostf1, Ahcy, Sparc, Sdcbp, Psme1, C18h18orf32, Slco2b1, Lcp1, Rbm39, Cp, Atp5f1a, Srsf11, Cnppd1, Rnf10, Tfam, Plac8, Wipf1, Stat2,
Rbm3, Csrp1, Hprt1, Cd40, Npm1, Fcna, Hnrnpf, Aif1, Hnrnpm, Gmfg, Hspa8, Ran, Mdh2, Ankrd10, Ptpn18, Pan3, Ap2m1, St3gal5, Ptcd3, Coa5, Crlf3, Akap8, Cnot8, Tfrc, Ltap1,
Lyz2, Ifngr1, Pum2, Eif2s1, Jchain, Mpp1, Prdx1, Rps15, Uba2, Gpbp1, Atp6v1c1, Arl6ip5, Gpsm3, B3GNT1, Eif5, Shisa5, Arap1, Cd53, Cpa1, Unc93b1, Ogt, Irf1, Acaa2, Ptpn6

Down-regulated or lower (251):
Kmt2b, Ppm1f, Jkamp, Spc24, Rps5, Scn4a, Ibsp, Hrg, Cxhxorf38, Myo9a, Thpol1, Araf, Zranb3, Klhl22, Alpk3, Incenp, Setd1a, Nptxr, Prg2, Mag, Nudt4, Vamp4, B3gnt7, Numb, Cbx5,
Dohh, Foxa3, Pcna, Kel, Mki67, Cdca8, Faap24, Kti12, Smco4, Lig1, Deaf1, Hpn, Rgr, Abcb6, Pklr, Cndp1, Papss1, Ppp4r3a, Atraid, Dot1l, Pecr, Dbndd2, Crmp1, Pip5k1c, Baz1b,
Mtus1, Taldo1, Khk, Fam111a, Cpeb4, Gypc, Emc6, Slpi, Cd320, Cyp2c22, Atp1a3, Glod5, Ptpn7, Tsc22d4, Galnt2, Tjap1, Vamp2, F5, Clybl, Banf1, Nipsnap3a, Dynll1, Map2k5, Tnfsf12, Cenpt,
Gatad2b, Hmgb2, Foxm1, Sh2b1, Leng9, Asxl1, Rps6, Capn15, Pld2, Ca2, Exoc3l4, Adra1b, Efnb3, Arhgap8, Prpsap2, Popdc2, Dapk1, Mmp2, Pcmtd2, Anapc2, Gsta2, Inhbe, Hrk, Pkd2, Tardbp,
Dlgap5, Pom121, Tle5, Hmox1, Furin, Tpm2, S100b, Ghdc, Baat, Ccng1, Akap4, C9h2orf69, Gzma, Fn3k, Sars1, Mrps35, Il2rb, Or7a38e, Septin5, Gss, Ceacam9, Mknk1, Chst10, Cxcl10, Perp,
Kifc1, Sertad2, Srrm2, Echdc2, Gpha2, Lage3, Cavin1, Lgals3bp, Isca2, Rhoc, Atp5mf, Hemgn, Gldc, Dpm2, Atp2b1, Mrps5, Dpf1, Ndufa5, Tacr1, Prph, Vipr1, Eif4e2, Acyp1, Abcb10, Dusp7,
Nlgn2, Mob2, Pcsk7, Trnt1, Creb1, Usp2, Foxn3, Rab8b, Hmga2, Iqgap3, Pola2, Slc25a21, Prdx2, Bach1, Cdk1, Ppp1r9b, P2rx2, Serpina3m, Folr1, Slc4a1, Ypel4, Muc17, RGD1563521, Spon2, Rrp7a,
Ipo7, Ddx24, Cyp1a1, Serpini2, Vps25, Tnf, Mybl2, Top1, Mgat3, Prap1, Gadd45a, Xpo7, Rai14, Racgap1, Neu2, Katnbl1, Adora3, Stx1b, Pcyt1a, Polr2i, Vps51, Asgr2, Capn9, Prf1, Ctsh,
Abhd8, Orm1, S100a9, Hal, Ccl5, Slc7a12, Lrba, Ctla2a, Mbd3, Map3k12, Hmgn1, Eif4a1, Clcn1, Tepsin, Med1, Pabir1, Tln2, Trappc1, Guk1, Slk, Alad, Pgap6, Tpsb2, Ncapd2, Gsr,
Cyb5a, Hfe, Src, Abi1, Urah, HIST1H4B, Tubb4b, Psmd11, Sstr2, Stradb, Abtb2, Fth1, Kcna2, Tmem158, Tmem41a, Jun, Cenpe, Dusp2, Shmt2, Dhrs1, Asic3, Stmp1, Tmem176a, Swi5, Mpst,
Ptpa

Gene set: Diethylstilbestrol-2.8 mg/kg in Corn Oil-Rat-Spleen-0.25d
